Set: DDA1
Organism: Homo sapiens
Source: Harmonizome dataset CM4AI KOLF21J CRISPRi Gene Perturbation Atlas
Set type: gene perturbation
Association: gene-gene perturbation associations by differential expression of gene A following perturbation of gene B
Measurement: gene expression by RNA-seq
DET1 and DDB1 associated 1.  (NCBI Entrez Gene Database, 79016)

Increased expression (236):
C5AR2, PRODH, DCST1, PTGER4, TF, LAMP3, FBLN5, C2CD4B, SNX31, ADGRG1, OAZ3, HSD3B7, FUT3, RPA4, GLRA3, PNLIPRP2, SERTM1, ATP8B4, SMPD1, TCIM, MSMP, THEMIS, BCL2A1, SLC25A41, PRDM12,
SKOR2, LRRC55, DIO1, ASB12, CNTNAP4, SPDYE4, KRT20, PTGS1, SERPINE1, HGD, CX3CL1, OR2Z1, SCG2, TMCO5A, CRYGB, UCN2, TMEM217, EDDM3A, DLL4, RPL3L, GNAT3, GMNC, GADL1, ADAMTSL5, S100A9,
MYOM2, GPR21, ADH1A, RSPO3, POSTN, FLI1, LOC124906892, AKR7L, LOC107986837, STMN4, FRG2C, TAF9B, LMNTD1, FOXC2, MYPN, GATA3, GATA2, DYNAP, ZNF222, PNLIPRP1, SOHLH1, SPMIP11, SPDYE8, ANKRD42-DT, CD8B2,
ITPRID1, CFAP157, CCDC9B, RAG2, LAT, ZNF683, TAS1R3, CD48, PCDHB12, PRB1, TBX21, ARHGDIB, CFHR3, CD274, ZACN, PDE6C, OR2AT4, CXCL14, TACSTD2, ARHGAP15, CELA2A, C1QL2, TBX5, SLC9A4, SLAMF6,
BHLHA9, TLR8, RB1CC1, USP26, BHLHA15, EXTL1, CDC20B, FATE1, CCL17, CDHR4, LCN9, C2orf66, EMX2, GFI1B, ERMN, FUT6, NUTM2D, ABCA10, MAPK15, NTSR2, ONECUT3, GABRD, KRT15, TBC1D10C, WFDC1,
DCT, FAIM2, MEIS1, ARHGAP40, LMX1B, SFTA2, TMEM255A, ZNF835, MOG, ANKRD53, GOLGA6B, CALHM1, MEGF10-DT, TEKT2, TEKT1, FBXL22, UTS2R, ANKRD55, CHRM4, CBFA2T3, ZPLD1, TMPRSS12, SSX3, CCDC166, ITIH4,
ITIH2, ICAM2, ANKRD30B, RGPD3, EN2, GPT, HMX3, OIT3, SPAG6, CLCA1, CETP, SPDEF, NFYC, ZNF285, RPS27L, ZNF449, TTC5, TPTE2, BRINP3, ODAD2, TSEN15, ZC3H11A, FAM13C, PECR, RNF175,
CCDC159, PANO1, CALD1, PAM, TMEM165, GYG1, RHOH, STAMBPL1, SUPT7L, MFN2, NUP210, RAB37, SCN9A, PIGG, TTC9, ZNF703, NETO1, RPL30, ARC, ALDH6A1, ARL1, SNRPG, MAGI2, ZNF552, POFUT2,
SIAH2, ADGRB2, RESF1, U2AF1, STX7, SOX4, PLPPR1, COL23A1, IRF2BPL, TNFSF9, PXDNL, ZNF396, NIPA2, ITPR2, MYH9, CHCHD3, SPRY4, TRDN, SMIM17, SYBU, KLHDC8A, C1orf74, KCNMB4, MCCC2, TECTA,
TSHR, SMIM30, AKAP1, NLGN1, PIK3R1, TMPRSS2, PPP6R3, APH1A, FAT3, MAPKAPK2, LMBRD2

Decreased expression (147):
WIF1 KCNH1 DOC2B MDGA1 ATP6V0A4 ASB14 FNDC7 ARID3B PLK5 KHDC3L B3GALT2 SLC26A4 STK11IP EGFL6 KCNK4 NPPA PHF21B MAGEC3 ICAM5 WNK4 IL18R1 CYP3A43 GPNMB HPGD LGR6
TP53TG5 RTN4RL1 RSPH1 MPI JPH2 CCK C7 GCK TMPRSS6 ACSBG2 MCHR1 VEGFD DDA1 FSD1L EMILIN1 SPATA31H1 CCDC78 DCDC2B UFSP1 CATSPER3 FAM209B NR1I3 HAPLN2 TACR2 SERPINA5
HCK MUC16 NPIPB7 TECPR1 CFAP418 PLA2G2A HILPDA ZNF830 AKAP5 CCDC194 ZSCAN20 DPF2 FAM78A MAFF EFCAB7 ZC3H15 RUFY1 CHML PUS7 RHOBTB2 RBM8A RHOT1 DNAI4 RASL12 TMEFF2
SLC25A19 PIWIL2 AOPEP TMEM41B RC3H1 ASXL3 CAPN3 AGFG2 MTHFD1 SAMD8 MTX3 STX4 BAK1 UBXN2A SMOC2 FAM133A TNFRSF1B CST6 PLOD1 VAMP1 CDYL MRPL28 YIF1A SCN5A DAZAP2
TSFM MGAT5 TUBD1 CCDC33 MAP4K2 USP9X UPP2 SPACDR SPINK1 SOX6 KCNH6 CCDC184 VTA1 TIPE3 PRAF2 CLINT1 MTA3 SEZ6L2 ST3GAL5 C2orf72 GDPD5 LRATD1 PGAM2 ZNF185 ELF4
ABHD17C SSU72 SMURF1 TMEM138 SMCR8 RPL35A PRICKLE1 HSPA14 ZNF785 TM6SF1 HEMK2 ZNF93 NIT1 DYNC2H1 ARLN TAC3 TUG1 GTF2H3 OPA1 NDUFAF7 PPP2R3B FAM194C
